# Doxorubicin (hydrochloride)_NCI-H23

Organism: Homo sapiens
Source: Harmonizome dataset Tahoe Therapeutics Tahoe 100M Perturbation Atlas
Set type: drug perturbation
Association: gene-drug perturbation associations by differential expression of gene following drug perturbation
Measurement: gene expression by RNA-seq

Doxorubicin (hydrochloride) perturbation in NCI-H23 cell line (Tahoe Therapeutics)

Increased expression (100):
EEF2, HSP90AB1, TOP2A, TPM3, PCBP2, HNRNPA2B1, POLR2A, MKI67, CENPF, RRM2, SMC4, EEF1A1, PABPC1, NCAPD2, DNAJC5, TXNRD1, TEAD1, CEP192, PRKDC, KPNA4, PHIP, NPM1, ADAR, SMCHD1, SNRNP200,
TRIO, WNK1, EIF4G2, DIAPH3, XPO1, ASPM, MELK, KDM2A, TPX2, ZFAND3, MYH9, CKAP5, HSPA8, ANP32E, MARCHF4, NOTCH2, SPTBN1, ANLN, CNOT1, MIS18BP1, XPOT, MED13L, TFPI2, SRPK2, USP9X,
NUP58, GMDS, DLGAP5, PCNX1, EXOC4, BUB1, PNN, SPTAN1, GIGYF2, NCAPG2, SYNE2, RFC3, IQGAP3, RAD51B, IPO7, NUSAP1, KIF18B, SFPQ, HUWE1, CCT3, PTPN11, DOCK3, RLIM, HSPD1, MSH6,
KIF4A, ZCCHC7, TWF1, GPSM2, NCAPH, SF3B1, ESYT2, GMPS, BRD2, DDX5, PLCB4, CLTC, NUMA1, CPNE1, TBC1D5, BBX, ANKRD36, KMT2D, PFKP, EIF4B, SPAG9, EIF3A, PPP6R3, CALM2, SP3

Decreased expression (100):
AKAP12 GAPDH TMSB10 ITPR2 YBX3 OSMR TPT1 RPL35A SCD THSD4 TANC2 HLA-B RPL37 RPL37A PITPNC1 PTMA ACTG1 RPS8 MTHFD1L PHLDB2 IFI6 TM4SF1 RPS3 MT2A PDE4D
PDE10A RPL26 RPL31 SMURF2 FTL IER3 BASP1 AFF3 HMGA2 TPM4 RIMS2 CAVIN1 RPS29 VCL EML4 RPLP1 RPL38 NCOA7 ERRFI1 RPL11 YWHAB RPS21 RPS10 RPL23 MYL12A
HSPA5 WSB1 RPS27A RPS19 RPS24 RPS27 STC1 RPS6 RPL9 RPL36A RPLP2 RBM39 RPS15 ERO1A GNAS S100A10 IGF1R RPL34 DOCK5 RPL36 FBXO11 GNB1 FMNL2 ITGB1 RPL19
RPL12 TFPI ATG7 SEMA3C SLC2A3 RPS25 ITGA2 IGF2 LOC102724023 KPNB1 VIM RPL8 PARP14 RYR3 SLC25A37 MARCKS EIF1 ARPC2 RPL30 SENP6 KLF6 RPS12 COL5A2 S100A11 ITSN1
